Gene set: CPC006 A549 6H-ro 28-1675 ?-160.0
Species: Homo sapiens
Database: Enrichr library LINCS L1000 Chem Pert
Set type: genes differentially expressed after treatment with a drug or compound
Resource: https://clue.io/

Up-regulated or higher (200):
ABCA4, ABCA5, ABCC2, ABI2, ACTG1, ADAM11, ADD3, ADH5, ADRA2A, ADRA2B, AGAP2, AGK, AGL, AK2, ALDH7A1, ALG8, ALMS1, AMDHD2, ANKRD17, ANP32A, AP2S1, APEH, APOE, AQP1, ARHGAP35,
ARHGEF3, ARID1A, ARID5B, ARIH1, ART1, ASRGL1, ATP11A, ATP1A1, ATP2B1, ATP2B3, ATP2C1, ATP5F1D, ATPAF2, ATXN2L, B9D2, BAP1, BCLAF1, BMP15, C11orf71, C1orf54, C1QA, C5, CA14, CA4, CACNG4,
CACNG5, CALU, CASP10, CAV2, CBLL1, CCDC59, CCL25, CCNC, CCND2, CCR1, CCR9, CD244, CD33, CD44, CD59, CDC27, CDH3, CDK10, CDK13, CDKN1C, CENPS, CEP57, CEP72, CEP76, CEP85,
CETN1, CHCHD7, CHD8, CLCNKB, CLDN7, CLIP1, CLN8, CMAS, COL8A2, COPZ2, CPN2, CSNK2A1, CYP3A43, CYSLTR2, DCAF10, DEGS1, DNAAF2, DNAJB1, DR1, DRD2, DTNA, ECH1, EDA, EGFR, EHD2,
EI24, EIF1AX, ELF5, EN1, EPHA3, EPOR, ERAP1, ESR1, EZH2, FAIM, FAM106A, FAM149B1, FBXL12, FGA, FGF5, FKSG49, GABRB3, GATA3, GCFC2, GJB3, GLO1, GLP2R, GMEB2, GPR107, GPR22,
GPSM3, GREM2, GUCY1B1, GULP1, GZMA, HACD3, HAVCR1, HCFC2, HDAC6, HDGFL3, HEATR1, HEMK1, HLF, HNF4A, HNF4G, HOMER2, HSD17B11, HUS1, IRS4, ITGA4, ITGA7, JPT2, JUN, KIAA0753, KRT10,
LAMA4, LAP3, LMO4, MAIP1, MNAT1, MOCS2, MPC2, MVB12B, NALF1, NOP14-AS1, NOS3, NPC1, NPM1, NUDT7, OGFOD1, OXSR1, PAGR1, PAX4, PHKB, PKP3, POU4F2, PRCP, PTPRF, REG1CP, SH3BP5,
SIRT3, SLC5A6, SMNDC1, STK10, STUB1, SYK, TAF4, TAX1BP1, TCERG1, TCP10L3, TRIM13, UBE2C, UBQLN2, UBTD1, UGGT1, UNC93B1, UTP14A, VAPB, VIPAS39, ZC3H7B, ZNF821, ZNF83, ZNF862, ZWINT, ZXDB

Down-regulated or lower (161):
ACAA1, ACSL5, ACTL7A, ADAMTS2, ADCK2, AGGF1, AGRN, AHNAK, AIMP2, ALDOA, ALOX5, ALPL, ANAPC5, ANK2, ANO2, APOA1, APOC4, APPBP2, ARL4C, ARMH3, ASGR2, ATF6, ATP8B2, B3GALT1, BBIP1,
BCKDHB, BCL6, BDH1, BIRC3, BPIFA1, BZW1, C11orf58, C3, CACNB1, CAND1, CAPG, CARD10, CASP7, CBX8, CCND2, CCND3, CD320, CD86, CD8A, CDC16, CDX1, CDYL, CEP135, CHEK2, CHL1,
CHST3, CKLF, CLEC1B, CLEC4E, CLTC, CMTM6, COG7, COL10A1, COL16A1, COL18A1, COPB2, CORIN, COX7A2, CPD, CR1, CSPP1, CST5, CTNNA3, CUL9, DAP, DAXX, DBF4B, DCTN5, DENND4C, DEXI,
DKC1, DMC1, DNAJB1, DNAJB6, DOCK10, EDN1, EFNB1, EIF2B3, ENDOU, EPS8L1, ERN1, ETV5, FAM135A, FAM182B, FBXL14, FKBP14, FN1, FXYD7, GABRR2, GALE, GAP43, GAS7, GATA2, GFI1B, GFPT1,
GMFB, GOLT1B, GPM6B, GPR18, GRM1, GSDME, GTF2E1, GTF3A, GYG2, HEPH, HHLA1, HMG20B, HS6ST1, ICMT, IDH3G, IDUA, IFT74, IL16, IL17RC, IMPG1, INTS9, IPO7, KIF22, LDAH, LINC01565,
LMX1B, MAPKAPK2, MBNL1, MSH6, NGRN, NRAS, NUCB1, NUP88, NUS1P3, OLFML2B, PDLIM1, PGAP4, PKLR, PLPP1, RECK, RFX5, RIPOR1, SINHCAF, SMC3, SMC4, SPRED2, STAT3, STK39, STX4, TAX1BP3,
TIMCC, TIMM22, TIMP2, TMEM258, TRAPPC13, TRIM2, UBE2J1, VAT1, VCP, WDTC1, ZNF274
